LJP007 A549 24H-HG-14-10-04-3.33
Homo sapiens, Enrichr library LINCS L1000 Chem Pert

Set type: genes differentially expressed after treatment with a drug or compound
Resource: https://clue.io/

Up-regulated or higher (8):
ABCC3, AKR1C3, ALDOC, DHCR24, INSIG1, OPTN, SLC6A8, TPP1

Down-regulated or lower (5):
- CXCL8 (C-X-C motif chemokine ligand 8)
- MAGEA3 (MAGE family member A3)
- ODC1 (ornithine decarboxylase 1)
- PLK1 (polo like kinase 1)
- PMP22 (peripheral myelin protein 22)
